Gene list: LJP006 HT29 24H-BMS-345541-10
Species: Homo sapiens
Database: Enrichr library LINCS L1000 Chem Pert
Set type: genes differentially expressed after treatment with a drug or compound
Resource: https://clue.io/

Up-regulated or higher (190):
AKR1C1 CXCL14 ACKR1 H2BC12 MICB PNMA1 CDC42 AKAP8 F2RL1 COQ10B KRT6A SCD5 FBXO7 RALA EZR CXCL8 KLF6 MSX1 LCN2 HMGCS1 CST3 CYTH1 FASTKD5 BAMBI MPPED2
JMJD1C CD59 H1-2 STK17A HIC2 ATP2B1 SMURF2 CYLD PLEKHF2 USP7 GPX3 ATP6V1D SLC25A36 GADD45B EGR1 TMEFF1 CSTA YTHDF2 PDK4 CLIC5 GNAS FOXO3 ATF3 PCOLCE2 ID2
APOA1 TSPAN7 CCL20 ADH1B CTNNAL1 HEY1 RLF CXCL1 SMAD7 TFPI ZC3HAV1 RAPGEF2 USP12 CLU ARPP19 MIR22HG MT1X XIST SPTLC2 DPT ZBTB43 SERPINB5 EMP1 IER3 MAPK6
AKIRIN1 CEACAM8 APLP2 HLA-F DEFA4 FGF13 FN1 KBTBD2 ZDHHC7 CTSL MAFB APOB PRNP TUBB2A APOA2 HLA-C KRT6B EED LAMC1 HLA-E IFI27 CSRP2 UGCG TACSTD2 SFN
KCNK1 WIF1 KRT5 DYRK1A MAP3K8 MAP2K3 FOXF1 KRT15 ARID4B YES1 DUSP4 SPEN FERMT2 JUND AKR1C2 SERINC1 AQP1 RNF11 PTGDS NUP58 JARID2 HIPK1 USP33 IGF2BP3 AKR1B10
TSC22D2 H2AC8 IDI1 PDE2A RNMT BCL6 VGLL4 HOMER2 GSN LGALS2 FOSB PER2 ENPP2 FAM171A1 ALDH1A3 GAD1 PRKAR2B NR4A3 SERPINF1 DCLK1 OSER1 USP10 TIMP3 RCOR1 ARIH1
CRABP1 H2BC8 CD36 YTHDF1 HLA-B LMO2 MDK RAE1 MMP9 OPHN1 RBM25 LEF1 FOS TEX10 FGF9 RYBP RSRC2 SAT1 SELENBP1 MAFF KLF4 SOX17 BAG3 SPARCL1 NFKBIA
A2M EDN3 DUSP1 CCL19 SELENOP PPP1R15A SLC16A7 DUSP14 RIPK4 ACKR3 FOXJ3 TNFAIP3 CREBBP PPIG FABP4

Down-regulated or lower (78):
- FXYD3 (FXYD domain containing ion transport regulator 3)
- SLC38A1 (solute carrier family 38 member 1)
- PBX1 (PBX homeobox 1)
- MTO1 (mitochondrial tRNA translation optimization 1)
- NPY1R (neuropeptide Y receptor Y1)
- MYLK (myosin light chain kinase)
- TIMM9 (translocase of inner mitochondrial membrane 9)
- COA3 (cytochrome c oxidase assembly factor 3)
- CDH11 (cadherin 11)
- PAPSS2 (3'-phosphoadenosine 5'-phosphosulfate synthase 2)
- TMEM176B (transmembrane protein 176B)
- EFEMP1 (EGF-like fibulin extracellular matrix protein 1)
- LUM (lumican)
- RHOBTB3 (Rho related BTB domain containing 3)
- GJA1 (gap junction protein alpha 1)
- CHST2 (carbohydrate sulfotransferase 2)
- LY96 (lymphocyte antigen 96)
- CMAHP (cytidine monophospho-N-acetylneuraminic acid hydroxylase, pseudogene)
- ABCC3 (ATP binding cassette subfamily C member 3)
- QTRT1 (queuine tRNA-ribosyltransferase catalytic subunit 1)
- SUV39H1 (SUV39H1 histone lysine methyltransferase)
- DENND2D (DENN domain containing 2D)
- XBP1 (X-box binding protein 1)
- MRPL12 (mitochondrial ribosomal protein L12)
- GAS1 (growth arrest specific 1)
- FTH1 (ferritin heavy chain 1)
- MRPL17 (mitochondrial ribosomal protein L17)
- ARFIP2 (ARF interacting protein 2)
- PSMG1 (proteasome assembly chaperone 1)
- PREB (prolactin regulatory element binding)
- RAB4A (RAB4A, member RAS oncogene family)
- CDC25B (cell division cycle 25B)
- ASCC3 (activating signal cointegrator 1 complex subunit 3)
- BHLHE41 (basic helix-loop-helix family member e41)
- MGAT2 (alpha-1,6-mannosyl-glycoprotein 2-beta-N-acetylglucosaminyltransferase)
- OXA1L (OXA1L mitochondrial inner membrane insertase)
- PRPS2 (phosphoribosyl pyrophosphate synthetase 2)
- PDE4B (phosphodiesterase 4B)
- RBPMS (RNA binding protein, mRNA processing factor)
- EDNRA (endothelin receptor type A)
- MRPS12 (mitochondrial ribosomal protein S12)
- ICAM2 (intercellular adhesion molecule 2)
- RAB15 (RAB15, member RAS oncogene family)
- AMIGO2 (adhesion molecule with Ig like domain 2)
- USO1 (USO1 vesicle transport factor)
- TMEM176A (transmembrane protein 176A)
- POP4 (POP4 ribonuclease P/MRP subunit)
- TMEM97 (transmembrane protein 97)
- HOPX (HOP homeobox)
- MID1IP1 (MID1 interacting protein 1)
- HEATR1 (HEAT repeat containing 1)
- CDK5RAP3 (CDK5 regulatory subunit associated protein 3)
- NID2 (nidogen 2)
- GATM (glycine amidinotransferase)
- ELOVL6 (ELOVL fatty acid elongase 6)
- DCN (decorin)
- AURKB (aurora kinase B)
- SEC24D (SEC24 homolog D, COPII component)
- IPO4 (importin 4)
- GALE (UDP-galactose-4-epimerase)
- MAN1A1 (mannosidase alpha class 1A member 1)
- IL20RA (interleukin 20 receptor subunit alpha)
- MSH2 (mutS homolog 2)
- SULF1 (sulfatase 1)
- DNAJC12 (DnaJ heat shock protein family (Hsp40) member C12)
- PPFIBP2 (PPFIB scaffold protein 2)
- POLE2 (DNA polymerase epsilon 2, accessory subunit)
- RRM2 (ribonucleotide reductase regulatory subunit M2)
- CCNA2 (cyclin A2)
- CHI3L1 (chitinase 3 like 1)
- POSTN (periostin)
- CEP15 (centrosomal protein 15)
- ARHGDIA (Rho GDP dissociation inhibitor alpha)
- BGN (biglycan)
- COL8A2 (collagen type VIII alpha 2 chain)
- DEPP1 (DEPP autophagy regulator 1)
- ANXA4 (annexin A4)
- SLC2A10 (solute carrier family 2 member 10)
